BRD-K67868012_PI-103_A375_24_h_1.11_um
Homo sapiens, Harmonizome dataset LINCS L1000 CMAP Signatures of Differentially Expressed Genes for Small Molecules

Set type: small molecule perturbation
Association: gene-small molecule associations by differential expression of gene following small molecule perturbation
Measurement: gene expression by L1000 assay

Increased expression (109):
GPRASP1, IGF2R, EIF3M, LTBP1, SORBS1, CD44, RPL28, EIF3F, INHBA, PTPN6, PABPC4, ANK2, RPL36, TAF1D, QARS, PHYH, LINC00342, CSNK2A2, ME3, LPIN1, AOX1, SULF1, HLA-DPA1, EPHA3, RPL22,
ST3GAL5, IDS, NT5E, FOLR1, LGR5, TSC22D1, PRUNE2, SLC25A6, SPRY1, PLAU, IMPDH2, DES, CD55, DMAC2L, CAPN3, CEBPB, OGT, PLCB4, VAT1, AHNAK2, ABCC3, ANKRD36B, CCNB1IP1, MXI1, DALRD3,
COQ8A, SH3YL1, SLC67A1, SPATA20, LETMD1, RPL31, SLC35E2B, H2BC12, 1060P11.3, MMP1, PAM, NOP53, CAMLG, CHI3L1, OPTN, LXN, VWA8, IRS2, ESD, SERPINF1, GREM1, SOD2, RBKS, TSPAN4, PGGHG,
NPDC1, CLEC11A, SLC6A15, CEMIP, LRPPRC, ABHD2, MAFF, SQSTM1, CTSK, ZNF277, CLIP3, CELF2, HMGA1, TGFBR3, ETV1, YBX3, SPRY2, H2BC21, PLA2G2A, SNHG32, C1RL, HIGD2A, KCNN4, EPS8, MTSS1,
EIF4B, TPP1, IGBP1, H2BC12L, APOD, NEAT1, LEF1, H2AC25, NR4A2

Decreased expression (91):
- GPC3 (glypican 3)
- SRSF7 (serine and arginine rich splicing factor 7)
- HSPA5 (heat shock protein family A (Hsp70) member 5)
- SHCBP1 (SHC binding and spindle associated 1)
- BUB1 (BUB1 mitotic checkpoint serine/threonine kinase)
- MCM4 (minichromosome maintenance complex component 4)
- PLAT (plasminogen activator, tissue type)
- TUBG1 (tubulin gamma 1)
- CCNE2 (cyclin E2)
- ENPP2 (ectonucleotide pyrophosphatase/phosphodiesterase 2)
- MCM10 (minichromosome maintenance 10 replication initiation factor)
- NUSAP1 (nucleolar and spindle associated protein 1)
- CDKN3 (cyclin dependent kinase inhibitor 3)
- KIF4A (kinesin family member 4A)
- TF (transferrin)
- FEN1 (flap structure-specific endonuclease 1)
- NCAPG2 (non-SMC condensin II complex subunit G2)
- GINS1 (GINS complex subunit 1)
- RRM2 (ribonucleotide reductase regulatory subunit M2)
- NLRP2 (NLR family pyrin domain containing 2)
- ZWINT (ZW10 interacting kinetochore protein)
- DEFB1 (defensin beta 1)
- TUBB6 (tubulin beta 6 class V)
- IDO1 (indoleamine 2,3-dioxygenase 1)
- FOXM1 (forkhead box M1)
- SLPI (secretory leukocyte peptidase inhibitor)
- BIRC5 (baculoviral IAP repeat containing 5)
- CA2 (carbonic anhydrase 2)
- PRR15L (proline rich 15 like)
- RGS2 (regulator of G protein signaling 2)
- TIMELESS (timeless circadian regulator)
- CSTA (cystatin A)
- SDF2L1 (stromal cell derived factor 2 like 1)
- SRGN (serglycin)
- DDIT4 (DNA damage inducible transcript 4)
- SESN1 (sestrin 1)
- CDC25A (cell division cycle 25A)
- CCNA2 (cyclin A2)
- DBF4 (DBF4-CDC7 kinase regulatory subunit)
- ESR1 (estrogen receptor 1)
- DNMT3B (DNA methyltransferase 3 beta)
- CDK1 (cyclin dependent kinase 1)
- BUB1B (BUB1 mitotic checkpoint serine/threonine kinase B)
- GCLM (glutamate-cysteine ligase modifier subunit)
- SFN (stratifin)
- CASP2 (caspase 2)
- TUBB2A (tubulin beta 2A class IIa)
- ESPL1 (extra spindle pole bodies like 1, separase)
- PSPH (phosphoserine phosphatase)
- DSE (dermatan sulfate epimerase)
- SPC25 (SPC25 component of NDC80 kinetochore complex)
- SUV39H1 (SUV39H1 histone lysine methyltransferase)
- AKR1B10 (aldo-keto reductase family 1 member B10)
- TBC1D9 (TBC1 domain family member 9)
- AURKA (aurora kinase A)
- KIF18B (kinesin family member 18B)
- POP7 (POP7 ribonuclease P/MRP subunit)
- GTSE1 (G2 and S-phase expressed 1)
- DEPDC1 (DEP domain containing 1)
- SEPHS1 (selenophosphate synthetase 1)
- GINS2 (GINS complex subunit 2)
- ANPEP (alanyl aminopeptidase, membrane)
- HSPA1A (heat shock protein family A (Hsp70) member 1A)
- GJA1 (gap junction protein alpha 1)
- GLIPR1 (GLI pathogenesis related 1)
- DLGAP5 (DLG associated protein 5)
- ASF1B (anti-silencing function 1B histone chaperone)
- KIF20A (kinesin family member 20A)
- CDC20 (cell division cycle 20)
- TMSB15A (thymosin beta 15A)
- NAT1 (N-acetyltransferase 1)
- NTS (neurotensin)
- CDC6 (cell division cycle 6)
- E2F2 (E2F transcription factor 2)
- LMNB1 (lamin B1)
- TARP (TCR gamma alternate reading frame protein)
- MLLT11 (MLLT11 transcription factor 7 cofactor)
- GUCY1A1 (guanylate cyclase 1 soluble subunit alpha 1)
- NCAPG (non-SMC condensin I complex subunit G)
- SRSF3 (serine and arginine rich splicing factor 3)
- H2AX (H2A.X variant histone)
- GMNN (geminin DNA replication inhibitor)
- CLU (clusterin)
- ATAD2 (ATPase family AAA domain containing 2)
- ITGAE (integrin subunit alpha E)
- ASPM (assembly factor for spindle microtubules)
- TMPO (thymopoietin)
- PDIA4 (protein disulfide isomerase family A member 4)
- DTL (denticleless E3 ubiquitin protein ligase adapter)
- PBK (PDZ binding kinase)
- AKR1C3 (aldo-keto reductase family 1 member C3)
